Organism: Homo sapiens
Source: Harmonizome dataset LINCS L1000 CMAP Chemical Perturbation Consensus Signatures
Set type: small molecule perturbation
Association: gene-small molecule associations by differential expression of gene following small molecule perturbation
Measurement: gene expression by L1000 assay

Increased expression (40):
GNAI1 FGFR2 WWC2 ZNF710 SLC2A5 MSRB2 ACOT9 TPRA1 STAT1 ATG7 CSF1R TACC2 CLASP1 SERPINB7 RAB11A ALK MAP4K4 RTF1 PSMD9 ZDHHC3 MARK4 SEMA6C LRP12 TNNT1 HYAL2
ST8SIA4 SRGN PER3 CTNNA2 TRAPPC12 MTMR4 RHBDF2 PPP2R3A HPSE IFI16 GBE1 SLC43A3 PLCB3 GSN STRN3

Decreased expression (68):
CHMP4A PTK2 JHY SCGB1D2 CCR6 HSPA8 CDC42 KIF1A SCGB2A2 KCTD7 IQGAP2 DNM1L ACSM3 NSFL1C LEFTY1 C11orf21 ZNF253 IL18R1 GRIA3 FOXA2 IGF2BP1 USE1 AGR2 OCEL1 MAGEC3
PSMA7 RAB33A PIP4K2C GLDC GARNL3 POLR3K OR1A1 RPA4 GCM1 GNG4 CXCR3 EGOT ZNF702P ASRGL1 CAMK4 PLEKHJ1 PLAAT3 MTMR10 OPN3 NCR3 CRISP1 MNX1 CAMK2N1 ZNF443 SNHG14
HSPA1L WFDC8 CLEC2D UGT2B17 PKP2 ZNF44 TOX3 LRRC8B TUBB4A TCL1A HTR6 CD3G MAMLD1 TESPA1 CDC20 GPR63 ADCY1 PRKG2

Set: BRD-K48463604
